Organism: Homo sapiens
Source: Enrichr library RNAseq Automatic GEO Signatures Human
Set type: genes differentially expressed between conditions of a GEO RNA-seq study

Up-regulated or higher (250):
AARS1, AASS, ABHD12B, ACOT11, ACTA1, ADAMTS19, ADAR, ADRA2A, ALPK3, ANKRD24, AP1M2, APELA, ARFGEF3, ARG2, ARHGAP4, ARHGEF19, ARID3B, ARRB1, ATP2A3, ATP5PD, ATXN3, ATXN7L1, B3GNT7, BEND4, BUB1B,
C13orf42, CAD, CARMIL2, CASP10, CBS, CCDC141, CCM2L, CD55, CDCA7L, CDH1, CEBPZ, CKMT1A, CLIC4, CR1L, CRIPTO, CTD-2311M21.2, CUZD1, DAZAP1, DBNDD1, DDX25, DNAJB6, DNMT3B, DPPA4, EIF5A, ENPP1,
EPB41L4B, EPHA1, EPHX3, ERBB3, ESRP1, ESRP2, EXOC2, FABP5, FAM124A, FAM20A, FAM222B, FAR2P2, FBXO41, FGF2, FGFR4, FHDC1, FLT1, FOXH1, GABRP, GALNT3, GCNT2, GLB1L3, GNPTAB, GPBP1L1, GPR176,
GRAMD1A, GRM4, GTF2E1, HERC5, HHLA1, HLA-DQB1, HLA-DRA, HMCN2, HMGA1, HPN, HSD17B4, HSP90AB1, HTR1D, ICA1, IGF2BP3, IGSF1, INSR, ITGA6, ITPR3, JARID2, JPH1, KCNK5, KCNK6, KCNS3, KCTD14,
KIF26A, KLKB1, KLRG2, L1TD1, LAD1, LAMC2, LAMC3, LCP1, LDHD, LIN28B, LPCAT1, LRRC61, LRRK1, MACC1, MAD2L2, MAP7, MATK, MCU, MFHAS1, MFSD6L, MMP24, MTHFD1, MUC3A, MX1, MYO19,
NANOG, NANOGP8, NIPAL1, NKX1-2, NLN, NLRP12, NSD1, OAZ2, OCLN, OVOL2, PACSIN1, PAH, PAIP2B, PARP1, PCDH1, PELP1, PHB1, PHC1, PHC1P1, PHGDH, PIM2, PLAAT3, PLAAT5, PLCB3, PLEKHG4,
PLIN2, PLPP2, PMF1, PODXL, POU5F1, PPM1B, PRDM14, PRDX1, PRODH, PRSS22, PSIP1, PSMB6, RAB11FIP4, RAB15, RAB17, RAB3B, RABGAP1L, RAD50, RAP1GAP2, RASGEF1A, RBPMS2, RCC2, RESF1, RNF125, ROR1,
RPL22L1, RPL39L, RPS6KA1, RPS6P12, SAMHD1, SAV1, SCGB3A2, SCNN1A, SEMA4D, SEPHS1, SIGIRR, SINHCAF, SIRT1, SLC16A1, SLC17A9, SLC29A1, SLC38A5, SLC44A1, SLC7A2, SLC7A3, SMIM10L2A, SNRPN, SORL1, ST14, ST6GAL1,
STC1, SYN3, SYNGAP1, SYNGR3, SYT6, TALDO1, TARS1, TBC1D4, TERF1, THEMIS2, THY1, TJP2, TJP3, TLE2, TMPRSS2, TNNT1, TPTEP1, TRERF1, TRIM14, TRIM71, TRIML2, TRIP10, TUBA4A, TYRO3, UGP2,
USP28, USP32, USP44, USP9X, UTF1, VRTN, VSIG10, WDFY1, WDHD1, WIPF3, YBX2, ZBED10P, ZFP42, ZNF208, ZNF217, ZNF257, ZNF398, ZNF589, ZNF649, ZNF676, ZNF729, ZNF826P, ZNF850, ZNF90, ZSCAN10

Down-regulated or lower (250):
FZD1, TRAF6, RABL2B, KLHL9, PREX1, TMEM132A, PPP1R9B, PCDH19, KIFAP3, APPBP2, LTBP4, TSPAN3, KMT2E, SDK1, SERINC1, C1orf198, TMEM47, SIPA1L2, AP000769.1, ASIC1, FADS1, TRIB2, VIM, RND3, TTC28,
STK40, ZBTB41, CNTNAP2, EPHA7, ATOSB, LIG4, IDH2, NCOA5, MOB3A, EFNB2, SPA17, FZD2, IQCE, BBS1, MMAB, MAGED2, MLLT1, GDF10, DNAJB2, FAM168B, PRDM2, ZNF664, TTYH3, ELFN1, GUCY1B1,
PPP1R14C, DCLK2, SEC31B, GTF2IRD2B, DLK1, MXD4, MATCAP2, TTC3, TENM4, PTTG1IP, CLGN, USP38, SHH, VSTM2L, ARL2BP, QRICH2, KPNA1, GPR161, ARMCX3, CAMSAP2, RFTN1, FRMD4A, RHOBTB3, CDH2, CCDC57,
MACROH2A1, GPATCH11, EID1, ADGRB2, FAM222A, FBRS, MTCL2, JAM3, NDFIP1, AKT3, CCNJ, ZNF503, IDI1, NKAIN4, TGFBR1, TRIM44, ACKR3, NBPF14, TBL2, IER5, USP3, MED17, SMYD2, FAM8A1, ERBB4,
ZNF862, CREB5, TOGARAM1, EFR3B, GREB1, GLI3, HLA-B, KIF26B, SLC39A6, DENND2A, SIK2, CXXC4, FOXP4, TMEM43, EML1, ASXL1, CEP290, CA8, HSPA13, BAALC, SCML1, PRRT2, EPCIP, OTX1, LZTS1,
INSIG1, EPHB3, LEF1, ORAI2, TMSB4X, NAV1, HDAC6, GRIN2A, HMGCR, SREK1, LSS, ODF2, TYMS, CADM1, F2R, DAZAP2, LPL, NCALD, ASAP2, RAI1, ZNF316, PCNX4, PTMS, CCDC40, SYT11,
ENC1, VASH1, SRSF6, DDHD2, PIK3R1, ZNF337, DMPK, SOAT1, TMEM231, ZNF521, FGFBP3, APLP1, TTLL3, ZMYND11, RHBDD2, PTP4A1, RSPO1, SCHIP1, FOXK1, USP16, SRGAP1, C6orf89, MSI1, NRGN, CRB2,
GUCY1A2, SEPTIN11, JAG1, CEMIP2, ZNF518B, RADX, FNDC3A, RNF144A, ANTXR1, SPARCL1, PREPL, GOLGA8A, SMARCD3, BORCS7, NBPF9, CANT1, HS2ST1, SUN2, EPB41L3, ZNF24, PAM, UBE2J1, KIF3B, CYTH2, MSI2,
CFL2, TMEM170B, GFRA1, FOXJ1, LIX1L, SLC2A8, MEX3A, MAN1A2, RABL2A, SIX3, SRR, PBK, AMOTL1, NEO1, NBPF10, DBNL, LIX1, REV3L, ILDR2, RCN1, NDST4, MLLT6, NLRP1, RAB36, IFT22,
RB1, CETN2, SDC3, KLHL8, LIPA, METRN, CD99L2, RHOU, SRSF8, BAIAP2, TNRC18, UNC5C, MEIS3, ZCCHC12, GSTM3, CCDC50, RBM23, FAM13B, PARD3B, HMGCS1, MTSS2, ASTN1, MBNL1, ACTG1, SLC22A23

Gene list: Sequential Cortical Neuron Ipscs GSE102352 1
Study: GSE102352
